Organism: Homo sapiens
Source: Enrichr library LINCS L1000 Chem Pert
Set type: genes differentially expressed after treatment with a drug or compound
Resource: https://clue.io/

Up-regulated or higher (90):
ACKR4, ADH5, ANP32A, AP3S2, ARID5A, ARID5B, ASMT, ASRGL1, ATP2A3, BBLN, BCR, BUB1, C1orf56, C5, CALM3, CCDC144A, CCL25, CD7, CEP76, CEP83, CFH, CHCHD7, CHEK1, CNKSR1, CNOT3,
CNOT8, COPS7A, COQ8B, CORIN, CSF2RA, CTF1, DAAM2, DCUN1D4, DNAH9, DNAJB1, DNMT3L, EIF6, ENTREP3, EPN2, ERC2, ESR1, FANCI, FDFT1, FERRY3, GDI2, GID8, GRID2, GRIK1, GULP1, HLA-B,
HSD17B11, ITGA5, ITGA6, KLHDC2, MAIP1, MNAT1, NQO2, PLS1, PLSCR2, PLXDC1, PLXNA1, PODXL, POLE2, POLR3F, PTK2B, RADX, RFX1, RGS5, RIGI, RIMS2, RNASEH2A, RPL18, SIKE1, SLC22A1, SLC29A1,
SMNDC1, SNAPC3, SNCA, SPN, SRC, SSTR3, STX1A, SYNGR3, TPM1, UBE2C, UBQLN2, URI1, VAV3, VCAN, VWA7

Down-regulated or lower (21):
- CENPC (centromere protein C)
- KNG1 (kininogen 1)
- KRT19P2 (keratin 19 pseudogene 2)
- GAS2 (growth arrest specific 2)
- KARS1 (lysyl-tRNA synthetase 1)
- MELK (maternal embryonic leucine zipper kinase)
- HUS1 (HUS1 checkpoint clamp component)
- DNASE1L1 (deoxyribonuclease 1 like 1)
- CREBL2 (cAMP responsive element binding protein like 2)
- GPRASP3 (G protein-coupled receptor associated sorting protein family member 3)
- HFE (homeostatic iron regulator)
- EPAS1 (endothelial PAS domain protein 1)
- CREB3L1 (cAMP responsive element binding protein 3 like 1)
- CCNB1 (cyclin B1)
- APPBP2 (amyloid beta precursor protein binding protein 2)
- EML3 (EMAP like 3)
- CDKN1C (cyclin dependent kinase inhibitor 1C)
- H2BC8 (H2B clustered histone 8)
- ACAD8 (acyl-CoA dehydrogenase family member 8)
- ASXL2 (ASXL transcriptional regulator 2)
- BRD3OS (BRD3 opposite strand)

Gene list: CPC016 A375 6H-brefeldin a-10.0
